Compound: fusaric acid
Species: Homo sapiens
Database: DSigDB
Evidence: expression signature from Connectivity Map microarrays

Down in MCF7 cells (2):
MCM4, WDR1
